Set: MST1
Species: Homo sapiens
Database: Harmonizome dataset LINCS L1000 CMAP CRISPR Knockout Consensus Signatures
Description: macrophage stimulating 1. The protein encoded by this gene contains four kringle domains and a serine protease domain, similar to that found in hepatic growth factor. Despite the presence of the serine protease domain, the encoded protein may not have any proteolytic activity. The receptor for this protein is RON tyrosine kinase, which upon activation stimulates ciliary motility of ciliated epithelial lung cells. This protein is secreted and cleaved to form an alpha chain and a beta chain bridged by disulfide bonds. [provided by RefSeq, Jan 2010] (NCBI Entrez Gene Database, 4485)
Link: https://ncbi.nlm.nih.gov/gene/4485
Set type: gene perturbation
Association: gene-gene associations by differential expression of gene A following perturbation of gene B
Measurement: gene expression by L1000 assay

Increased expression (249):
GAPDH, CDCA4, RRS1, SIRT3, ADD3, UGT2B17, CTSZ, MDFIC, DCXR, SPINK1, MICAL2, SORL1, PAK1, POU2AF1, XIC, CDH1, JCHAIN, EIF5A, CLCA1, SFTPB, FABP1, SERPINA1, FGFR3, AMIGO2, AREG,
WDR7, CEBPA, RNF128, BGN, LRP8, ALCAM, DPYSL3, MYBL1, NCOA2, PTK2, PROS1, CDH17, ENPP1, GPA33, CCNF, SLC20A1, VEGFC, TRIM22, CXCL9, AKAP7, HELLS, UGT2B15, L1TD1, ECI2, GALNT10,
SLC37A4, LEFTY1, NRGN, CD200, ZNF395, IL27RA, SFTPA2, MARCHF8, CYTH1, NT5E, HLA-DPA1, APOLD1, TGFB1, GNG11, SYNGR3, DHCR24, TNFRSF17, XPNPEP1, SPARC, IKZF1, NANOG, CEBPD, PIEZO1, TSPAN4, PSMF1,
PIM2, MBOAT7, BLNK, CCND1, GNAI1, VSNL1, CDC20, CSGALNACT1, RHBDF2, S100A10, ATP8A1, C4BPA, IL7R, KRT20, MT1H, CYP27B1, EVI2A, MT1HL1, ETFB, JMJD6, DIRAS3, CPT1A, TACC3, HOXC6, IFITM1,
CTSB, DPY19L1, CFI, NR3C2, PLK1, SH3TC1, IL16, MZT2A, CASP10, PASK, ANKRD11, CXCL10, NKX2-1, C7, ST3GAL5, ENC1, TM9SF3, HLA-DOB, SLC3A1, TNFSF4, ICOS, SLC26A3, RGS1, APRT, NR3C1,
F2RL1, TPP1, PRRC2A, SELL, ITK, CES3, KLRB1, DHRS2, BST2, UGT8, PIK3CD, TSPAN5, ATP6V1D, TTR, COL10A1, CA2, JAG2, PLS3, EXOSC4, CD72, TBCD, PIM1, ENO2, TPSAB1, SLAMF7,
TMT1A, ACAT2, SERPINE2, JADE2, NBPF10, ARHGAP25, MYH10, LIG1, LIPG, GPR171, ZNF587, GATA6, ACSM3, EEF1D, AKR7A2, DOCK10, USO1, CDH2, APOH, ATP10B, THAP12, MZB1, DDHD2, MT2A, LGALS2,
PDGFC, JADE3, BANK1, CCNI, CFTR, FXYD5, THBS1, MBTPS1, FAM169A, RCN2, CHN2, RIPOR2, COMP, NUDT11, FERMT1, GRB14, IPO9, FGB, TCF3, ISG15, GABRA5, IGFBP1, DAPK1, SEL1L, SFPQ,
NEAT1, CPSF1, IFNAR2, ELK3, TXLNA, CREBL2, THBS2, CD9, ASH2L, ZNF586, MARCHF1, KPNA6, NEDD9, KIF1B, MAMLD1, BOP1, SLC46A3, GNAO1, TNK2, NARF, SP140, ERLIN2, F2R, KAT2B, MUC2,
CD1D, IL7, PRKCA, CCK, CEACAM7, MMP9, KLF13, BICC1, IFITM2, NOTCH2NLA, CD79A, PHTF2, EIF1AY, PCK1, ID1, CHI3L1, WBP1L, HERC6, CTNNAL1, ZNF217, CYTIP, MGAT4B, TRIM28, MRPL23

Decreased expression (250):
SSBP2, S100P, LTF, RTN2, GPM6B, GABRP, AQP3, FABP5, ABLIM1, SLPI, CSTA, MYBPC1, KRT23, FXYD3, S100A9, CRYAB, TNFSF10, COG7, AZGP1, TACSTD2, PROM1, ASS1, HSPB8, RET, OSR2,
FABP4, MSMB, PMP22, SIX2, MB, CXCL1, SPRED2, SCGB1D2, TTN, LYPD3, CHI3L2, SLN, TSPAN1, COCH, CNTN1, MGLL, DES, IL32, ACKR3, KRT19, SERPINB2, KAZN, TPM4, ADAMTS5, IFI27,
PRUNE2, CSRP3, ACTA1, INSM1, SCGB2A2, FHL1, NFATC3, TUBB2B, NEBL, CXCL8, MAP7, S100A14, REEP1, YBX3, ZDHHC6, ARPP19, GSTA4, CXCL5, TPD52L1, MMP10, KLHL41, SH3BGR, CYP1B1, SLC2A10, GALNT7,
HMGCS1, ATF3, COL15A1, TRIM29, CKM, CPM, TNNC2, ALDH1A2, SORBS2, DUSP5, TRIP6, OLFML2A, ALOX5AP, STK26, RNF167, PDHX, APOD, VLDLR, SCGB2A1, MYL1, CALML5, GPC4, CYB5A, MEOX2, CEP15,
CSRP2, CRABP2, CHRNA1, KRT5, AKR1C2, KRT13, PDLIM3, ZIC1, PLPP3, PLK2, SDC2, TUBB2A, PRSS8, RAB9A, TCTA, ALDH1A3, LY6D, CLEC3B, AGR2, ARHGAP29, TGFBI, NIBAN1, MYH3, CLDN7, PPP1R15A,
LCP1, DST, FXYD1, TPPP3, TNNC1, TGM2, TNFAIP2, GPRC5A, MEIS1, SPRY2, FGF13, MPPED2, LIMCH1, COLEC12, SERPINF1, TMEM45A, KRT7, FNBP1, ANK2, PERP, KYNU, EGFL6, MLPH, PTN, BBOX1,
TRIP10, ALDH3A1, PLCB1, PIR, PPL, S100A8, PCOLCE2, ABCG1, CEACAM6, TMEM100, NAMPT, RRAGD, TMEM267, PALLD, COL21A1, MFAP4, S100A2, MYOT, RND3, CLDN4, MYL11, LGALS1, PLTP, GRB7, CXCL6,
TNIP1, CD34, DCLK1, CCNB1IP1, TCIM, DPT, SPAG6, NR2F2, MNAT1, SASH1, SLC1A3, LPAR1, SPRY1, MAOA, KLF4, IL1RN, DCN, CEACAM1, CTSH, LUM, FMOD, ATP6V1G1, EMX2, COG5, FKBP1B,
AMMECR1, AGT, AQP5, CD14, TARS1, SERPING1, ATF4, ACTN2, FABP7, HNMT, DNAJC12, PITX1, BAG1, SLC44A4, SOX9, AHNAK2, CASQ2, FBLN5, PSAT1, ADGRL2, MGP, TAGLN2, TFRC, PTEN, EPB41L1,
SPRY4, SOBP, TNFAIP6, MITF, NES, LRIG1, ATXN1, PDZK1, KLF5, CFB, ASAP2, CNN3, GARS1, DNAJB6, SIX1, ATP1A2, ATP2A1, BMP4, ENSA, SERPINB8, TXN, ANXA2P2, LITAF, CHRDL1, PRKAR2B
